CPC005 HA1E 24H-thioridazine hydrochloride-10.0
Homo sapiens, Enrichr library LINCS L1000 Chem Pert

Set type: genes differentially expressed after treatment with a drug or compound
Resource: https://clue.io/

Up-regulated or higher (61):
- NOTCH1 (notch receptor 1)
- KANSL1L (KAT8 regulatory NSL complex subunit 1 like)
- CASP10 (caspase 10)
- CBFA2T2 (CBFA2/RUNX1 partner transcriptional co-repressor 2)
- INF2 (inverted formin 2)
- PLA2G2E (phospholipase A2 group IIE)
- CLCN7 (Cl-/H+ antiporter 7)
- RPL39L (ribosomal protein L39 like)
- CD80 (CD80 molecule)
- ATP5MG (ATP synthase membrane subunit g)
- CACYBP (calcyclin binding protein)
- ZNF79 (zinc finger protein 79)
- GMNN (geminin DNA replication inhibitor)
- NPR1 (natriuretic peptide receptor 1)
- IRF1 (interferon regulatory factor 1)
- CACTIN (cactin, spliceosome C complex subunit)
- ZNHIT6 (zinc finger HIT-type containing 6)
- CFAP45 (cilia and flagella associated protein 45)
- MIF (macrophage migration inhibitory factor)
- LHX1 (LIM homeobox 1)
- CTSE (cathepsin E)
- CRK (CRK proto-oncogene, adaptor protein)
- SMC1A (structural maintenance of chromosomes 1A)
- DNAJC9 (DnaJ heat shock protein family (Hsp40) member C9)
- TRIM13 (tripartite motif containing 13)
- ACOX1 (acyl-CoA oxidase 1)
- NAP1L1 (nucleosome assembly protein 1 like 1)
- FFAR2 (free fatty acid receptor 2)
- C2orf72 (chromosome 2 open reading frame 72)
- CDK2 (cyclin dependent kinase 2)
- ZNHIT2 (zinc finger HIT-type containing 2)
- DSG2 (desmoglein 2)
- BATF (basic leucine zipper ATF-like transcription factor)
- GATA3 (GATA binding protein 3)
- IPPK (inositol-pentakisphosphate 2-kinase)
- ZNHIT3 (zinc finger HIT-type containing 3)
- CTF1 (cardiotrophin 1)
- HLTF (helicase like transcription factor)
- C2orf68 (chromosome 2 open reading frame 68)
- DLGAP2 (DLG associated protein 2)
- DYNLT3 (dynein light chain Tctex-type 3)
- APOE (apolipoprotein E)
- APOOL (apolipoprotein O like)
- CHRDL1 (chordin like 1)
- CCDC30 (coiled-coil domain containing 30)
- FASTKD1 (FASTK mitochondrial RNA regulator 1)
- ZNF783 (zinc finger protein 783)
- ZC3H13 (zinc finger CCCH-type containing 13)
- CBLB (Cbl proto-oncogene B)
- HDGFL3 (HDGF like 3)
- CLPX (caseinolytic mitochondrial matrix peptidase chaperone subunit X)
- DENR (density regulated re-initiation and release factor)
- ATXN1 (ataxin 1)
- CMAS (cytidine monophosphate N-acetylneuraminic acid synthetase)
- GGCX (gamma-glutamyl carboxylase)
- CHML (CHM like Rab escort protein)
- DLGAP1 (DLG associated protein 1)
- ANK1 (ankyrin 1)
- KLHL27 (kelch like family member 27)
- HLF (HLF transcription factor, PAR bZIP family member)
- CCNC (cyclin C)

Down-regulated or lower (37):
MEIS3P1, PTGDR, CHEK1, COLGALT2, CDK10, ITGA2B, CTRB2, ARL4C, SMYD3, BLMH, NCR3, LDAH, ECEL1, BECN1, ABCC6, CA5BP1, MTMR7, ATF7IP, CFH, DPM2, ADCYAP1, XBP1, DSP, ELK4, MT1G,
MAP2K2, AP3D1, LHCGR, AKR1C3, AGTR2, HTR3A, AHNAK, ESS2, HOXA11, CFLAR, NBR1, EIF3M
